Gene list: BRD-K88573743_A443654_HCC515_24_h_1.11_um
Species: Homo sapiens
Database: Harmonizome dataset LINCS L1000 CMAP Signatures of Differentially Expressed Genes for Small Molecules
Set type: small molecule perturbation
Association: gene-small molecule associations by differential expression of gene following small molecule perturbation
Measurement: gene expression by L1000 assay

Increased expression (184):
1060P11.3, ABCB6, ADIRF, AGT, AHNAK2, AKAP8L, APOC2, APPBP2, ARMCX1, ATP6V0D1, ATP6V1C1, BCL6, BEX1, BHLHE41, BMP2, CCL5, CCN3, CCNB1IP1, CD37, CD9, CFB, CHERP, CHMP1B, CLC, CLU,
CNOT4, CRABP1, CSTA, CXCL13, CXCL9, DDIT3, DENND1A, DIO1, EGR1, ELANE, ELF4, EPB41L3, EREG, F13A1, FAM110B, FBN2, FCGR1BP, FEM1C, FLRT2, FOLR1, FOSB, FRS2, GABPB1, GCLC, GLUL,
GNL3L, GOLGA8H, GPR183, GRB10, GTF2H1, H2BC5, H4C8, HHEX, HMGCS1, HMOX1, IDS, IGBP1, IGFBP7, IL18, IL1RN, INSM1, ITGA7, ITPR1, JAM2, JMJD1C, KCNN2, KDM5A, KDM6A, KLHL21, KRT16,
KRT6A, KYNU, LAMP2, LDLR, LGALS2, LGALS3, LOC283683, MAFB, MAP2, MAPK6, MAST2, MAU2, MEF2C, MEIS1, MS4A3, MSANTD2, MTMR11, MXI1, N4BP2L2, NAV2, NEU1, NISCH, NKG7, NKTR, NPC2,
NPIPB3, NREP, NUPR1, OAT, OLFML2A, PBX3, PCBP2, PCP4, PEG3, PELI2, PER2, PER3, PLEKHF2, PLXNC1, POLG2, PPRC1, RAB33A, RAB38, RAP1GAP2, RAP2C, RBM15, RBM3, RCBTB2, RGS5, RLF,
RNASE2, RNASE6, RNMT, RPL31, RSBN1, RSL1D1, RSRP1, SAMD4A, SDC2, SEC24A, SEPTIN4, SERPINB2, SERPINF1, SERPINI1, SFRP4, SHOC2, SIRT1, SLC19A2, SLC1A3, SLC30A1, SMARCA4, SMPDL3A, SNAI2, SNHG32, SOWAHC,
SPATA20, SPRR1B, SQLE, SRSF6, SYBU, TAF1D, TENT5A, THBD, TLE3, TMEM255A, TPP1, TSC22D3, TSPAN7, TUBB2A, UBE2C, UBL3, UFM1, USP36, VEGFA, VLDLR, WIPF2, XIST, ZBTB43, ZFYVE26, ZHX2,
ZNF136, ZNF222, ZNF264, ZNF274, ZNF394, ZNF410, ZNF430, ZNF451, ZNF91

Decreased expression (145):
- AGR2 (anterior gradient 2, protein disulphide isomerase family member)
- AK1 (adenylate kinase 1)
- AKAP7 (A-kinase anchoring protein 7)
- AKR1C3 (aldo-keto reductase family 1 member C3)
- ALCAM (activated leukocyte cell adhesion molecule)
- ALDH1A1 (aldehyde dehydrogenase 1 family member A1)
- ALDH1A2 (aldehyde dehydrogenase 1 family member A2)
- ALOX5 (arachidonate 5-lipoxygenase)
- AMIGO2 (adhesion molecule with Ig like domain 2)
- ANXA1 (annexin A1)
- ATP1B1 (ATPase Na+/K+ transporting subunit beta 1)
- AURKA (aurora kinase A)
- BICC1 (BicC family RNA binding protein 1)
- BIRC5 (baculoviral IAP repeat containing 5)
- BLVRA (biliverdin reductase A)
- BNIP3 (BCL2 interacting protein 3)
- BUB1 (BUB1 mitotic checkpoint serine/threonine kinase)
- CA12 (carbonic anhydrase 12)
- CAVIN1 (caveolae associated protein 1)
- CCL2 (C-C motif chemokine ligand 2)
- CCN2 (cellular communication network factor 2)
- CCNA2 (cyclin A2)
- CCND3 (cyclin D3)
- CCT7 (chaperonin containing TCP1 subunit 7)
- CD44 (CD44 molecule (IN blood group))
- CDC20 (cell division cycle 20)
- CDK1 (cyclin dependent kinase 1)
- CEMIP2 (cell migration inducing hyaluronidase 2)
- CENPA (centromere protein A)
- CFAP298 (cilia and flagella associated protein 298)
- CHI3L1 (chitinase 3 like 1)
- CMTM6 (CKLF like MARVEL transmembrane domain containing 6)
- COL1A2 (collagen type I alpha 2 chain)
- COL3A1 (collagen type III alpha 1 chain)
- CSRP1 (cysteine and glycine rich protein 1)
- CXCL1 (C-X-C motif chemokine ligand 1)
- CYB5R2 (cytochrome b5 reductase 2)
- CYBA (cytochrome b-245 alpha chain)
- DCN (decorin)
- DLD (dihydrolipoamide dehydrogenase)
- DLGAP5 (DLG associated protein 5)
- DYNLT1 (dynein light chain Tctex-type 1)
- ECT2 (epithelial cell transforming 2)
- EFEMP1 (EGF-like fibulin extracellular matrix protein 1)
- ELAVL1 (ELAV like RNA binding protein 1)
- ELF3 (E74 like ETS transcription factor 3)
- ENO1 (enolase 1)
- EPB41L2 (erythrocyte membrane protein band 4.1 like 2)
- ERBB2 (erb-b2 receptor tyrosine kinase 2)
- FABP5 (fatty acid binding protein 5)
- FH (fumarate hydratase)
- FXYD5 (FXYD domain containing ion transport regulator 5)
- G0S2 (G0/G1 switch 2)
- GALE (UDP-galactose-4-epimerase)
- GALNT10 (polypeptide N-acetylgalactosaminyltransferase 10)
- GNE (glucosamine (UDP-N-acetyl)-2-epimerase/N-acetylmannosamine kinase)
- GTF2A2 (general transcription factor IIA subunit 2)
- HMGN1 (high mobility group nucleosome binding domain 1)
- HMMR (hyaluronan mediated motility receptor)
- HPGD (15-hydroxyprostaglandin dehydrogenase)
- HSPD1 (heat shock protein family D (Hsp60) member 1)
- IDH2 (isocitrate dehydrogenase (NADP(+)) 2)
- IFT57 (intraflagellar transport 57)
- IGFBP4 (insulin like growth factor binding protein 4)
- IGSF3 (immunoglobulin superfamily member 3)
- INPP4B (inositol polyphosphate-4-phosphatase type II B)
- ITGA6 (integrin subunit alpha 6)
- KIF14 (kinesin family member 14)
- KIF20A (kinesin family member 20A)
- KRT18 (keratin 18)
- KRT19 (keratin 19)
- LAMB1 (laminin subunit beta 1)
- LBR (lamin B receptor)
- LEF1 (lymphoid enhancer binding factor 1)
- LGALS3BP (galectin 3 binding protein)
- LIG1 (DNA ligase 1)
- LOXL2 (lysyl oxidase like 2)
- LRBA (LPS responsive beige-like anchor protein)
- LTF (lactotransferrin)
- LUM (lumican)
- MAD2L1 (mitotic arrest deficient 2 like 1)
- MAGEA3 (MAGE family member A3)
- MAGEA6 (MAGE family member A6)
- ME2 (malic enzyme 2)
- MKI67 (marker of proliferation Ki-67)
- MORC4 (MORC family CW-type zinc finger 4)
- MSH2 (mutS homolog 2)
- MYH10 (myosin heavy chain 10)
- NCAPG (non-SMC condensin I complex subunit G)
- NEK2 (NIMA related kinase 2)
- NNMT (nicotinamide N-methyltransferase)
- NPY1R (neuropeptide Y receptor Y1)
- NUP37 (nucleoporin 37)
- OLFM4 (olfactomedin 4)
- OSBPL10 (oxysterol binding protein like 10)
- PAPSS2 (3'-phosphoadenosine 5'-phosphosulfate synthase 2)
- PBK (PDZ binding kinase)
- PCNA (proliferating cell nuclear antigen)
- PDE4B (phosphodiesterase 4B)
- PDIA6 (protein disulfide isomerase family A member 6)
- PDXK (pyridoxal kinase)
- PFKP (phosphofructokinase, platelet)
- PGM1 (phosphoglucomutase 1)
- PKP4 (plakophilin 4)
- PLA2G2A (phospholipase A2 group IIA)
- PLK1 (polo like kinase 1)
- PON3 (paraoxonase 3)
- PPIC (peptidylprolyl isomerase C)
- PPIE (peptidylprolyl isomerase E)
- PSMG1 (proteasome assembly chaperone 1)
- RARRES1 (retinoic acid receptor responder 1)
- RCAN1 (regulator of calcineurin 1)
- RGS2 (regulator of G protein signaling 2)
- RRM2 (ribonucleotide reductase regulatory subunit M2)
- SCCPDH (saccharopine dehydrogenase (putative))
- SERPINE2 (serpin family E member 2)
- SKIC8 (SKI8 subunit of superkiller complex)
- SLC1A1 (solute carrier family 1 member 1)
- SLC39A8 (solute carrier family 39 member 8)
- SLC7A5 (solute carrier family 7 member 5)
- SMAGP (small cell adhesion glycoprotein)
- SMARCC1 (SWI/SNF related BAF chromatin remodeling complex subunit C1)
- SPA17 (sperm autoantigenic protein 17)
- SPINT2 (serine peptidase inhibitor, Kunitz type 2)
- SRGN (serglycin)
- STAT1 (signal transducer and activator of transcription 1)
- TAGLN2 (transgelin 2)
- TCN1 (transcobalamin 1)
- TFDP1 (transcription factor Dp-1)
- TGFBI (transforming growth factor beta induced)
- TGFBR2 (transforming growth factor beta receptor 2)
- TM4SF1 (transmembrane 4 L six family member 1)
- TMPO (thymopoietin)
- TMSB15A (thymosin beta 15A)
- TNC (tenascin C)
- TOP2A (DNA topoisomerase II alpha)
- TPM1 (tropomyosin 1)
- TPM2 (tropomyosin 2)
- TSPAN13 (tetraspanin 13)
- TSPAN8 (tetraspanin 8)
- TUSC3 (tumor suppressor candidate 3)
- TYMS (thymidylate synthetase)
- VOPP1 (VOPP1 WW domain binding protein)
- VPS28 (VPS28 subunit of ESCRT-I)
- YKT6 (YKT6 vesicular SNARE protein)
